# levofloxacin 149096 human GSE9166 sample 2628

Organism: Homo sapiens
Source: Enrichr library Drug Perturbations from GEO
Set type: genes differentially expressed after treatment with a drug or compound
Resource: http://www.ncbi.nlm.nih.gov/geo/

Up-regulated or higher (217):
ABCF1, AGT, AHSG, AKAP12, ANXA2P2, APOA1, APOA2, APOH, AQP3, ARGLU1, ARL6IP5, ARPC5L, ATF3, ATF4, ATP1B1, ATP5MF, AUP1, B2M, BAG3, CALM2, CAPZA1, CCL2, CCL20, CD63, CDKN1A,
CFB, CIRBP, CLDN1, CLIC1, COX6C, COX7C, CRP, CXCL1, CYC1, DDX21, DDX39A, DDX39B, DDX3X, DHX15, DPH5, DRG1, DSP, DUSP1, DYNLL1, EEF1A1, EEF1A1P9, EEF1D, EIF1, EIF1B, EIF3L,
EIF4A1, EIF4E, EPS8, ERH, FGA, FGG, FHL2, FTH1P5, FTL, G0S2, GADD45A, GAPDH, GC, GCLM, GDF15, GEM, GIPC1, GLUL, GPNMB, GPX1, GTF2A2, H1-0, H3-3B, HACD2, HEXB,
HIF1A, HMOX1, HNRNPAB, HP, HPX, HSP90AB1, HSPA1A, HSPA1B, HSPA6, HSPH1, IER5, IGFBP1, IL32, IMPDH2, KARS1, KLF10, KLF4, LCN2, LOC100505584, LOC728825, LRRC59, MAPK6, MRPL3, MT1E, MT1F,
MT1G, MT1H, MT1HL1, MT1X, MT2A, MYH9, NAA50, NACA, NCOA6, NFE2L2, NFKBIA, NIP7, NME1, NOC3L, NOL11, NOLC1, NPM1, NPTN, NR0B2, NSA2, NUCLEOLIN, NUTF2, ODC1, ORM1, ORM2,
PABPC3, PABPC4, PACSIN2, PARL, PDCD10, PDCD6IP, PFDN2, PFN1, PLA2G2A, PLIN2, PLK2, POMP, PRKCSH, PSMC4, PTRH2, RABGGTB, RAP1B, RBBP8, RND3, RPL13A, RPL13AP6, RPL14, RPL17, RPL18, RPL19,
RPL24, RPL26, RPL27A, RPL28, RPL30, RPL34, RPL35, RPL35A, RPL36AL, RPL37, RPL37A, RPL38, RPL39, RPL41, RPL5, RPL7A, RPS14P3, RPS15, RPS15A, RPS16, RPS19, RPS20, RPS23, RPS24, RPS27L,
RPS3, RPS3A, RPS4X, RPS6, RPS7, RPS8, RPSA, SAA2, SEC11A, SEC24B, SERPINA1, SERPINA3, SERPINC1, SERPINE1, SLC25A5, SLC30A1, SLC3A2, SNRPG, SOD2, SPINK1, SQOR, STBD1, STEAP1, STRAP, SUMO2,
TKT, TM2D3, TMSB4X, TNFAIP3, TRIM28, TRMT112, TUBA1C, UBE2V2, VAPA, VDAC2, VIM, WDR45B, YBX1, ZNF146, ZNF207, ZNF706, ZSWIM8-AS1

Down-regulated or lower (383):
NAPA, TUBB4B, INHBE, TXN, GFUS, FUCA1, TRAM1, TUBB3, CLPX, CSTB, AADAC, VTN, RBCK1, CITED2, SEC61B, ARG1, CAV1, CD99, NIT1, GNB2, SEPHS2, HPR, CYB5A, CCNI, TMBIM6,
LAPTM4A, ADM, CSRP1, TXNDC9, TCEA1, KRT18, EFR3A, PSMA4, EIF4EBP1, BSG, UGP2, BNIP3, DNAJB1, TSPAN6, PSAT1, TMEM45A, CDA, ACAA1, S100A6, ALDOB, RCN1, ANGPTL3, PPP4C, SDHAP1, SLC27A2,
TMEM176A, HPN, ALDH3A2, ARF4, C6orf62, MAT1A, CAPNS1, BMP2, RTN4, PRR13, FABP1, MTHFS, HSPB1, TBCB, FDPS, RPLP2, RPS26, ARPC1B, PTPRO, LYRM1, TST, SOD1, CALR, RPL23A, TGM2,
RNF187, ARPC5, MMADHC, QARS, TM4SF4, RPL12, SLC25A1, CES2, RPS17, FLNA, RETREG1, ATP5F1A, SLC2A2, ACADVL, PSMD3, UBE2D3, ATF5, CD14, GLI2, FGB, MYLK, TUBB6, FN1, PSMB5, NONO,
ACLY, DAZAP2, CA2, CCN2, H3P6, HEBP2, AKR1C3, AKR1C2, SDC1, ATP5PF, SNX5, ATP6V0C, MST1, NBPF15, LIPA, AP3S1, DSTN, ACP2, ECHDC3, SRP14, MPST, TAF10, ABLIM1, GATM, HSD17B7,
SUZ12P1, REXO2, NOP53, MRPS33, PERP, NACA4P, HLA-J, GHITM, ITIH2, HLA-B, SLC25A4, HNRNPA1, UBQLN4, PSMB6, HLA-G, CNIH1, PTMA, IGFBP4, CRYZ, MSH3, SNX3, ATP6V1G1, TALDO1, BEX3, TAGLN,
TPM1, RPS9, PPP1R11, SARAF, CIAO2B, TNFAIP1, HDGF, CDIPT, SDC2, ACAT1, C8G, IDH1, ACTN4, RPL22, FLRT3, CAT, ATP5F1C, AKR1C1, SH3D19, NDUFAB1, PLOD2, NBPF20, PRDX3, ATP5F1B, AHCYL1,
AKR1B10, CREG1, CMPK1, RLIM, RPL3, GNAS, ALDH2, TMEM123, VIL1, ANGPTL4, HMGB1, NPIPB5, ANXA2, USO1, PGK1, GARS1, PPDPF, GTF3A, SLIRP, MGST3, POLD4, PCBP1, UCHL3, AMBP, HYAL1,
WDR83OS, SLC25A3, CSNK2B, KLHDC2, POR, ID1, RHOD, GNG12, HINT1, ACTB, AKR1A1, JAK1, NNMT, ACTN1, GSTK1, PRDX1, HLA-A, TPI1, MYL12B, FADS3, PDIA6, CD81, ADI1, ETFB, RPLP0,
LGALS4, SEM1, CISD1, NDUFA1, DAP, PGM1, FBXW12, CALCOCO1, ALDOA, CYB5R3, PABPC1, IFITM3, HPD, STUB1, APOC2, ATP5PB, LOC100506614, APOC1, GABARAP, TMED9, S100A10, VNN1, PDIA3, LYPLA2, TARS1,
ASS1, GLO1, PSMB1, ABHD14A, STAT6, TAX1BP3, TGFBI, RPL10A, BLVRB, IFITM2, ID2, PSMD14, GNB1, LITAF, EIF2S2, EIF4G2, FKBP11, HLA-C, MGLL, SKP1, A1CF, RPLP1, PSMD1, NDUFV2, SLC1A1,
ESD, PCK2, FTH1, ECHS1, APCS, MTCH2, CD151, HADHB, ASGR2, GSTM3, NEAT1, LONP1, PTGES3, CAPN2, ACTBP9, LDHA, ETFA, RBP4, MSRB1, MZT2A, CTSB, FKSG49, PSMC5, TSPAN4, SELENOP,
PSMD10, ALDH9A1, GBP1, NIT2, CYP2C9, TXNRD1, SIGMAR1, ATP5PD, ITIH3, RPS13, SAA4, PAPSS2, PLS3, NCOA4, HSP90AA1, ALDH1A1, AOX1, CNDP2, NBPF10, OXA1L, GOT1, H2BC12, FDFT1, SDHA, PPIB,
ANXA6, OAZ1, MIF, TMT1A, PPP2R1A, BHMT2, RBM47, JUND, ATP5F1D, RPL13, UGT1A4, EDF1, YWHAQ, SEC61A1, RPL32, MYL12A, APOC3, PSMA3, GLRX, CHCHD2, CAP1, SRSF5, MPC2, TAX1BP1, SLX1A,
PSMA1, TSKU, H2AC19, DSTNP2, GSTO1, EMC7, CYP51A1, PPIA, ACTG1, ACOT2, P4HB, KRT8, APOB, RPN2, GBE1, IDI1, ITGA5, RFTN1, CCT3, HAUS2, COX8A, UBA1, UQCRQ, EPAS1, DAPP1,
UGT1A10, PEBP1, QPRT, PON2, HLA-E, AKR7A3, CST3, HMGN2

Study: GSE9166
